Il-17 Signalosome Robust Feedback GSE150410 3
Mus musculus, Enrichr library RNAseq Automatic GEO Signatures Mouse

Study: GSE150410
Set type: genes differentially expressed between conditions of a GEO RNA-seq study

Up-regulated or higher (250):
Il1r1 Slc12a2 Rab8b Tnfrsf10b Papss2 Krt16 Nlrp3 Garem1 Itga5 Nfkbia Pvr Bzw1 Mt2 Rgs2 Nfkbiz Dlg4 Cx3cl1 Traf1 Ptgs2 Psd Zfp36l1 Spata13 Mt1 Tbc1d10a Cxcl1
Psmd10 Pbx4 Srxn1 Ces1a Stac2 Slpi Ikbke Ereg C9orf72 Afap1l2 Birc2 Khnyn Clcf1 Phlda1 Nhsl3 Rfx5 Iglon5 Insig1 Cd47 Il1rl1 Gstt4 Cd82 Dctn4 Mthfd2l Zbtb38
Cd69 Gch1 Polm Adarb1 Rnf122 Nr4a2 Plcd1 Mtmr14 Gypc Ier5 Abcc1 Ccl17 Rffl Junb Stk17b Spsb1 Prkch Gadd45b Plscr1 Pnp Vdr Slc7a2 Cxcl16 Procr Fas
Ttyh2 Zfp36 Sqle Pi4k2b Klf5 Ptgir Gorab Adam19 Riok3 St6galnac6 Casp4 Bcl2l11 Pigv Ankrd33b Akap11 Socs3 Bcl10 Col5a3 Rhog Il6 Zfp52 Foxp4 Bcl3 Jak2 Osbp2
Zeb1 Ttc39c Zhx2 Nfkb2 Atp8b4 Tlr2 Got1 Srebf2 Birc3 Sack1c Atg16l2 S1pr2 Dnajb2 Csf2 Pik3r5 Nfe2l1 Icam1 Egr2 Itga2 Tnip1 Bahcc1 Relb Rhoj Ptp4a1 Dlgap4
Adtrp Col27a1 Lhfpl2 Vcan Csrp2 Mapk11 Sytl2 Tsku Hivep3 Pim1 Atp2b4 Fbxl5 Gmip Prmt2ip Elf3 Ccl7 Katna1 Sgms2 Rab32 Ier3 Ibtk Znrf1 Nr4a3 Phldb1 Traf3
Ifngr2 Rfk Uap1 Sema4a Dram1 Il10rb Sestd1 Hivep1 Ralb Bhlhe40 Mmp28 Elovl7 Rela Arhgef40 Hcar2 Tsc22d1 Cilp2 Ripk2 Abr Ninj1 Vcam1 Micall2 Ece1 Mefv Nfkbib
Map3k8 Skil Slc16a11 Vps37c Lnx1 Meox1 Parp8 Nfkb1 Tnfaip6 Zfp263 Tnfaip3 Tnfaip2 Trex1 Ugdh Sema4b Neurl3 Cebpd Nfe2l2 Fdft1 Bst1 Glis1 Rel Ifnar2 Lif Rhbdf2
Ccl2 Hivep2 Prag1 Spty2d1 Cd44 Pnrc1 Hk2 Zc3h12a Ehd1 Thap6 Scube3 Igsf9 Col18a1 Shc2 Egr3 Ccl9 Cebpb Icam5 Stx11 Ltbp2 Cxcl2 Cxcl5 Stx6 Irx3 Trpv4
Zswim4 Ccdc8 Gpc1 Bdkrb1 Mpp2 Slc2a1 Tubb2a Slc16a13 Crem Rnf19b Scyl2 Mreg Tns1 Pdgfb Nfkbie Tjp2 Tyk2 Sik1 Foxo3 Pnkd Smim3 Asgr1 Prrt1 Rhob Foxs1

Down-regulated or lower (250):
2310022B05Rik, 6030445D17Rik, 9930012K11Rik, 9930111J21Rik1, 9930111J21Rik2, Abcb10, Abl2, Adamts5, Adamts6, Adgrl2, Adm, Adra1d, Adrb2, Afap1, Ajuba, Akap17b, Akr1c14, Alkal1, Amot, Amotl2, Ankrd1, Ankrd50, Aopep, Apbb1ip, Apln,
Aqp5, Arhgap23, Arhgap28, Arhgap29, Arhgap5, Arhgef10, Arhgef18, Arsj, Arxes2, Asb15, Bcar1, Bcar3, Bcl7a, Bcl9l, Bdnf, Bmp4, Boc, Calhm5, Cavin2, Cavin4, Ccdc9b, Ccn1, Ccn2, Ccnd1, Cdc42ep1,
Cdc42ep3, Cers6, Cert1, Cmklr1, Cnksr3, Cobll1, Cpeb3, Crlf3, Ctnnd1, Ctps1, Ctxnd1, Cxcr4, D5Ertd579e, Daam2, Dab2, Dchs2, Ddit4l, Dlk2, Dnmbp, Dusp1, Dusp7, Dzip1l, Edn1, Efnb2, Ehd4,
Eif2ak4, Epha4, Ephb6, Erbb2, Erbb3, Fam110b, Fam124a, Fam13c, Fblim1, Fgd3, Fhdc1, Filip1l, Fmn1, Foxd1, Frs2, Fst, Fstl3, Fzd2, Fzd5, Fzd8, Gadd45g, Garre1, Gask1b, Gm12439, Gpr176,
Gpsm2, Gsr, Hapstr1, Hdac7, Hes1, Hoxc8, Hpgd, Hrct1, Iffo2, Iqsec1, Irs1, Irs2, Itga3, Kcnf1, Kctd10, Kctd9, Klhl22, Klhl30, Lasp1, Lats2, Lfng, Lgalsl, Lipt1, Luzp1, Lyst,
Lzts1, Maf, Mafk, Map6, Ebf3, Masp1, Mcf2l, Mecom, Met, Mid1, Mllt3, Mras, Mtus1, Mtus2, Mx1, Myo1c, Nacc2, Nectin1, Npr3, Npy1r, Nr2f2, Nrg1, Ntn4, Nuak2, Osbpl5,
Otud1, P2ry14, Pakap, Pag1, Pard6b, Parp16, Patz1, Pcdh18, Pdgfrb, Pdk4, Pdlim2, Phactr4, Phldb2, Pik3cb, Pitx1, Plekhh2, Plekho1, Plin2, Plpp1, Plxna2, Pml, Polr1g, Pparg, Ppl, Ppp1r13l,
Prickle2, Prkar2b, Prkci, Ptchd4, Ptpn21, Rab3ip, Rab7b, Rassf7, Rassf8, Rbm12, Rflnb, Rgs4, Rhobtb3, Rras2, Rspo2, Rubcn, Rubcnl, Runx1t1, Samhd1, Septin11, Sertad4, Setbp1, Sgpp1, Sh3gl1, Shroom3,
Ska2, Slc29a2, Slc35e4, Slc39a13, Slc5a6, Slco1a5, Smyd4, Snta1, Snx15, Snx30, Snx8, Sp8, Spart, Specc1, Steap2, Ston1, Swap70, Syde2, Tax1bp3, Tbx18, Tead4, Tent5b, Tesk2, Tfap4, Thap2,
Thbs1, Tmem64, Tmod3, Tnfrsf11b, Tnfrsf12a, Tnrc18, Tns2, Tns3, Tor3a, Trim16, Tsc22d2, Tspan5, Vamp5, Vegfd, Vgll3, Wee1, Wwc2, Zbtb47, Zfc3h1, Zfp316, Zfp322a, Zfp362, Zfp36l2, Zfp579, Zhx3
